# PRKAR1A

Organism: Homo sapiens
Source: Harmonizome dataset LINCS L1000 CMAP CRISPR Knockout Consensus Signatures
Set type: gene perturbation
Association: gene-gene associations by differential expression of gene A following perturbation of gene B
Measurement: gene expression by L1000 assay

protein kinase, cAMP-dependent, regulatory, type I, alpha. cAMP is a signaling molecule important for a variety of cellular functions. cAMP exerts its effects by activating the cAMP-dependent protein kinase, which transduces the signal through phosphorylation of different target proteins. The inactive kinase holoenzyme is a tetramer composed of two regulatory and two catalytic subunits. cAMP causes the dissociation of the inactive holoenzyme into a dimer of regulatory subunits bound to four cAMP and two free monomeric catalytic subunits. Four different regulatory subunits and three catalytic subunits have been identified in humans. This gene encodes one of the regulatory subunits. This protein was found to be a tissue-specific extinguisher that down-regulates the expression of seven liver genes in hepatoma x fibroblast hybrids. Mutations in this gene cause Carney complex (CNC). This gene can fuse to the RET protooncogene by gene rearrangement and form the thyroid tumor-specific chimeric oncogene known as PTC2. A nonconventional nuclear localization sequence (NLS) has been found for this protein which suggests a role in DNA replication via the protein serving as a nuclear transport protein for the second subunit of the Replication Factor C (RFC40). Several alternatively spliced transcript variants encoding two different isoforms have been observed. [provided by RefSeq, Jan 2013] (NCBI Entrez Gene Database, 5573)

Increased expression (250):
BAMBI, KRT7, DSP, CXCL8, TCIM, TUBB2A, CXCL5, DNAJC12, PCNA, CRYAB, TXNDC9, MAL, SAT1, VAMP8, RGS10, DNAJB9, SIK1, SNAI2, INHBA, ISG20, PCSK1, HEY1, ATF3, AREG, FOSL2,
ASS1, CD55, BCL2A1, CHAC1, CXCL2, EGR1, SERPINB6, CEACAM1, L1CAM, RAI14, TGFBI, HSPA1A, GABRP, NEBL, RCAN1, PDE4DIP, HSPB1, LITAF, MICAL2, H2AC6, GRIA2, DNAJC6, ACOT9, COL4A5, CEP15,
GOLT1B, PLCB1, MSRB2, BPHL, AMDHD2, ATF4, CRABP2, COG7, CAST, BHLHE40, HSPA6, EPB41L3, DNAJB2, SSX1, AVPI1, SLC19A2, TP53I3, ARPP19, SIX2, KRT14, PGGHG, CYP1B1, SATB2, REL, GDI2,
SCN3A, BPGM, INSM1, ALOX5AP, DDX10, HTR2B, MLPH, CHGB, AKR1C2, MXI1, TBX3, PHACTR1, CAMK2N1, NQO1, PXDC1, LTBR, EVI2A, FTH1, CLTB, COMMD3, PMP2, TIMM9, SPOCK1, KRT81, SLC16A4,
PITX1, AOPEP, JUNB, GPRC5A, BAG2, TRPS1, MAFF, NR4A2, DUSP2, YPEL5, POLDIP2, PLAU, ZNF451, KRT6A, P4HA2, KRT17, LMCD1, GATA3, CCNB1IP1, SLC1A1, OPTN, MBNL2, CXCL3, PANK2, CXCL1,
PON3, PPP1R15A, INPP4B, MAP4K4, RBKS, NCALD, CNPY3, ABCG1, BAG1, DNAJB1, SLC3A2, NMRK1, SNAP25, MCUR1, CEMIP, TNFRSF12A, NEU1, NOTCH1, DDIT4, CTSC, MYO6, SH3BP4, CA12, OGFRL1, POLR2D,
NIBAN1, SLCO4C1, SERPINB1, EGR3, MME, XPO7, LXN, PDZK1IP1, SERPINB2, KCNN2, SLC4A1, NOX4, IRX5, ADAMTS5, LYRM4, FADS3, TNFAIP1, MLANA, ELF5, HSPA2, CLDN8, KIN, LBH, ZKSCAN1, NQO2,
ITFG1, EIF2S2, KCNJ15, GALNT3, NEDD9, EFNA1, PPP1R16B, MGAM, NR4A1, REXO2, NPC1, ELL2, RIT1, IL6, CREM, RALA, SH3TC1, BBOX1, GAS2, MYO5A, UPP1, QPCT, GFAP, DDIT3, CTSF,
RANBP9, MFAP3L, PTS, PTGES, EPS8L2, FGGY, SUGCT, NNMT, PHYH, RGS1, HMOX1, SLC22A4, DRAM1, SULT1C2, NFIL3, GRB7, ALDH8A1, GRAMD2B, HOXC10, KYNU, IFT20, RRBP1, IRS2, RAB9A, TASP1,
RANBP2, PCSK1N, IBSP, CLCA4, SEMA5A, SH3GLB1, TMEM185B, FOXG1, CTSB, NR4A3, GPR137B, ALAS2, PDZK1, SLC13A1, UBE2E1, DSTYK, FGF13, YIF1A, GYPA, CAPN1, TAC1, TIMP4, ABCB1, TM4SF20, PDK4

Decreased expression (248):
DNAJA3, RGS5, SKP2, TMSB15A, PEG3, C2CD5, LEF1, ACD, FBXO21, C7, CPE, ZFPM2, SLC38A1, WT1, DCXR, FAM3C, SORL1, TMT1A, NR2F1, NPTX2, PKIA, TCF4, DDAH1, TADA2A, WWTR1,
CCP110, SPRY2, CAV1, COL6A2, MACF1, NID1, FGFR1, SLC27A3, COL1A2, COL3A1, PDIA4, DPYSL3, HEATR1, GJA1, HLA-DPA1, KIF18B, DUSP6, FASN, MYH10, EEF1A2, SERPINA1, CILP, ADGRG2, ADGRL2, RPIA,
DNMT1, AGPAT5, BGN, GUSB, GUCY1A1, ACAT2, VWF, MBNL1, HNRNPA3, CA9, JAM3, CP, PTCH1, RAB8A, AKR7A2, GLDC, ANO1, GPC3, RARRES2, PTGIS, TMEM47, FGL2, KLHL23, MSLN, HYOU1,
GNAO1, PDIA3, SUB1, HOPX, EDN1, CCL19, KCTD12, COL6A1, SLIT2, COLEC12, CHI3L1, KLK8, EMP3, SPRY4, CBX1, CELF2, LAMA4, PAX6, VPS28, PFAS, CCDC47, SRRM1, APOL1, TGOLN2, MEIS2,
CFD, SLC35G2, MSH6, DNAAF5, AKAP1, PPT1, VCL, CANT1, COL5A2, TSPAN5, FANCL, BLNK, CLU, CISH, MGP, SYNE3, CCNB1, UGDH, ZNF423, AGR2, CHST15, RAMP3, TFDP1, ICMT, SPIN1,
NIPSNAP2, LYZ, FRY, PBX3, ADGRE5, VIPR1, CADPS2, CYFIP2, POLE2, ISL1, IGF2BP3, HMGN3, TIAM1, DPYD, IFRD2, GATA2, EGLN3, FUBP1, CD93, LPAR2, KANK2, TLE4, SYBU, F2RL1, PLTP,
DDR2, NBPF10, LGALS3BP, CDC7, HOXB2, REEP1, MB, PRMT2, CACNA2D2, ANXA10, CENPX, LMO2, RAB21, DHFR, ANP32E, SVIL, CSF2RB, MFAP4, PDGFA, TSPO, ERG, MECOM, PLPBP, ANKS1A, NRN1,
EFHD2, SV2A, TP53BP1, DZIP1, HLA-G, CEBPA, RGL1, TPSAB1, SRSF1, TMEM45A, GAS7, TARP, ICAM2, NELL2, COL6A3, OSBPL11, RFC5, RAD54B, SCGB2A1, WDR45B, CHST2, HDHD5, KLF2, UBA7, TIMELESS,
MYBL1, SDF2L1, DIAPH2, HNRNPR, GEMIN4, MYH11, MTMR4, DDB2, SPRY1, HAL, ALDH1A2, GGH, DEPP1, ZEB1, GOLGA8H, NCAPD3, TPPP3, FXYD6, FST, PPP2R5E, SUZ12, SNX7, LMNB1, HELLS, RHOB,
ESR1, LY6E, CXCL9, PGRMC1, CTSG, UGT2B17, LSM5, TMEM106C, PRKDC, MFHAS1, UGT2B15, ITGA6, CELF1, TERF1, NANOG, GINS1, RERE, AURKB, PALMD, H3-3B, HNRNPD, DNMT3B, CDC45

Link: https://ncbi.nlm.nih.gov/gene/5573
